Caov2 Ovarian Yap Silencing GSE146353 1
Homo sapiens, Enrichr library RNAseq Automatic GEO Signatures Human

Study: GSE146353
Set type: genes differentially expressed between conditions of a GEO RNA-seq study

Up-regulated or higher (250):
TUBA1A, CSDC2, CYP2S1, HGSNAT, SEPTIN8, ABCB1, ARSB, FLVCR1, CYFIP2, LPCAT1, NUDT9, FYCO1, GPR37, FGA, RAB11FIP1, SLC12A2, BRMS1L, CEND1, RHOB, IDS, NFIA, SLC16A4, NDRG4, PALLD, SCAMP5,
SESN3, FGFR3, OPTN, FERMT2, HTR1D, SMIM15, IHH, STARD10, AGR2, DGAT2, SGPP2, COL21A1, NQO1, DCP2, ALDH1A3, AKR1C2, ACY3, PIK3AP1, M6PR, ZNF367, MYO15B, CSGALNACT2, CGN, CDHR5, PROS1,
TCIM, PCSK6, HNF4A, TDRD7, CDH6, ATP8B1, RP11-903H12.5, UBD, ELP1, SEMA4G, AGTPBP1, BCAS1, SARM1, RNASE4, TRAK2, SRPRA, HNMT, ZBTB4, AKAP6, CROT, TRIM2, SLC22A3, ERBB2, MYO7B, PPFIBP2,
ANGPTL2, CLDN7, GOLM1, ME1, SLC29A4, SEC24A, PTPRR, BMP2K, MAP1B, ROBO1, PLXNC1, NXPE3, NFASC, NR5A2, KALRN, MFSD6, C5, CCL15, TM4SF5, NEURL1B, RHOBTB1, NPNT, PDZK1, PAPLN, PTEN,
BMF, ABCC3, POF1B, SLC7A11, AFP, PLSCR4, PDE4D, SERPINF2, ERC1, PBLD, IGFBP7, BAMBI, VPS4B, SYT11, OCRL, TNFSF15, ANKS4B, C12orf75, ANO6, PCSK5, CDS2, HMGCS1, CDH17, MAF, COL3A1,
MMP11, NMNAT2, CALML4, AKR1C3, KDELR2, HTATIP2, MYO5C, OXTR, TMX4, HMGCS2, MINK1, AGT, A1CF, FMO5, EDEM1, SPTLC2, SMOC1, FARP2, SCARA3, FITM2, NACC2, RAPGEF2, NCAPD2P1, SHISA2, IFNAR2,
DENND5B, IL32, USH1C, PRXL2A, CNTNAP1, LRP1, TSPAN3, ANO3, MMP24, DUSP16, MYORG, SGCB, CA12, SERPINA1, ANKRD52, MORF4L1, PLAGL2, PIP4K2A, ITGA1, FARP1, MEP1A, DRAM1, F5, INPP5A, ATP6V1A,
NRBP1, SH3D19, SLC26A2, CLRN3, PKDCC, AGMAT, PCYOX1L, SELENOP, QPRT, EPS8L3, SAMHD1, FGB, RAB15, ATP6V0E1, PPL, VLDLR, TNRC6A, PDE5A, TCAF1, PRODH2, DDC, BTG2, CAMK2N1, ABCA3, BPNT2,
SHTN1, DCAF6, SLC35D2, MIGA1, ALDH1A1, LUM, SGK3, MAGED1, RAB17, ABCC6, PROC, MKRN1, DENND11, LGALS2, RAB23, FZD5, PABPC4, FABP3, PATJ, DESI2, RFK, WWP1, HEATR1, APOE, CALD1,
VIL1, ERBB3, ANG, ALDH5A1, NCMAP, PAPSS2, CX3CL1, JAKMIP2, CLSTN3, SNCA, ANK3, PPIC, RIMKLA, GCNT3, CLDN1, ALDH1L2, CDHR2, VTN, MYO1A, FRAS1, C2orf72, FGL1, PTK2B, C19orf12, RAP1GAP

Down-regulated or lower (250):
ABHD12B ABR AC090094.1 ACTG1 ADI1 AMIGO2 AMOTL2 ANGPTL4 ANTXR2 ANXA10 ARK2N ARL4C ARL6IP1 ASB1 B3GALT5 BAHCC1 BCAR3 BCOR BECN1 C19orf33 C4orf46 CAB39 CANT1 CCND1 CCT7
CD44 CD68 CDC23 CDC42 CDCA5 CDCA8 CDCP1 CDK15 CDKN2B CDO1 CH507-9B2.5 CILK1 CIT CKS1B CLDN12 CMTM3 CNIH1 COL6A1 COL6A2 COMMD8 CPOX CXADR DCBLD2 DCTD DCUN1D5
DEPDC1B DHRS2 DIABLO DLX1 DLX2 DNER DNMBP DUSP6 E2F1 E2F5 EDEM3 EFNB2 EIF4A1 EIF4EBP1 EIF4G2 EIF4H ELK3 EMP1 EPHB6 ETS1 EZR FABP4 FABP5 FABP5P7 FAF2
FAM168B FAM91A1 FLNA FOSL2 FRMD8 GAL GALNT6 GOLGA7B GPN1 GPR15 GPRC5A GPSM3 H1-0 HDAC4 HJURP HMGA1 HOXA9 HOXB6 HPCAL1 ICMT IER3 IGFBP4 IGFBP6 IL7R INCENP
JAG1 JPT2 KHSRPP1 KIF2C KRT18 KRT7 LHX1 LMNB1 LRATD2 LSM3 LTAP1 LYRM1 MBP MCL1 MCM10 MCM2 MCM7 MED10 MINDY2 MLPH MMP1 MRPS6 MSX2 MT2A MTFR1
MYEOV MYLK MYO10 NASP NDRG1 NDUFAB1 NES NFATC2IP NGRN NUP50 OSTM1 OTUB2 OTULIN PABIR2 PDP1 PEA15 PEX19 PEX2 PHLDA1 PKM PLAU PLIN2 PLOD2 PMAIP1 PORCN
PPP5C PRDM8 PRSS3 PSMD2 PTGS2 PTHLH PTMA PTPRJ PXN QSOX1 RAC1 RAC2 RBFOX2 RCBTB1 RCN2 RDH10 RGS1 RNF216P1 RP11-1035H13.3 RPA2 RPS26 RRM2 RRS1 RUNX1 S100A16
S100A2 SAE1 SAMD5 SBDSP1 SDC4 SDHD SERPINB5 SKP2 SLC11A2 SLC20A1 SLC2A3 SLC44A3-AS1 SLCO4A1 SMAD3 SNHG32 SNRNP25 SNRNP27 SNX6 SOX4 SOX9 SPDL1 SPRY4 SREBF2 SRP72 SSBP3
SWAP70 TASOR TEAD2 TGFA TGFB1 TGFBI TIMP1 TLNRD1 TMEM109 TMEM154 TMEM158 TMEM43 TMEM65 TMSB4X TNFRSF11B TNFRSF1B TNFRSF21 TNFSF9 TOP1 TPX2 TRIM25 TRPV2 TSN TUBA1B TUBA1C
TUBB UBE2C UBE2E3 UBXN1 UHMK1 UHRF1 UNG USP12 VCL VIM VPS25 VPS37B VSIG1 WNT9A WSB2 WWTR1 XRCC4 YAP1 YRDC YWHAE YWHAQ ZC3H7B ZNF106 ZNF395 ZNRF2
